Organism: Mus musculus (genes given as human orthologs)
Source: Harmonizome dataset GEO Signatures of Differentially Expressed Genes for Transcription Factor Perturbations
Set type: transcription factor perturbation
Association: gene-transcription factor associations by differential expression of gene following perturbation of transcription factor
Measurement: gene expression by microarray

Increased expression (114):
PTGES2, MORF4L1, SUDS3, BABAM1, HSD11B1, P2RX5, SDAD1, DNER, COLGALT1, GALK1, ALDH1B1, CCND2, ALKBH4, TSPO, MRPL4, SRF, NAA10, UBQLN4, DDX24, GPR85, PPT2, SLC25A4, TUBB2A, CLEC3B, ATAD3A,
TMCO4, NPEPPS, MRPL38, COX7A2L, PRPSAP1, HOPX, UNC13A, RPL36, ANAPC7, POLDIP2, METAP1, POLDIP3, SELENBP1, USF2, MAN2C1, EGLN3, TRAPPC6A, NTN1, AFG3L1P, EMC10, LMO1, NOMO1, LMNA, RCCD1, CNN3,
GRHPR, DGKZ, MED16, SRRM4, NDUFB7, ACADS, PCOLCE, PHPT1, DDB1, TRMT1, MSLN, PUF60, PPP3CB, PDLIM1, RAB15, NDUFS7, PTPA, PFKL, ZNF18, ELAVL4, BOLA2, WDR62, MRPS15, RCE1, GDAP1L1,
ACAA2, YKT6, FXYD6, SF3B2, ELOB, PLIN2, EXOC7, AAR2, SYNGR2, ALDOA, POFUT1, TMEM11, PSMB10, CBR3, ZPBP, FAF1, RAB6B, RNF25, PLPP2, PGD, SLIT3, DOHH, DGUOK, CCNQP1, SLC4A2,
NFIC, ABCB6, CCDC24, H4C2, SLC12A9, PPP5C, TINAGL1, NUDT1, SLC25A39, ANAPC5, PGM2, TRDN, SNAP47, SELENOM

Decreased expression (222):
CBS, RP2, CLEC4F, YWHAZ, HES5, KRT81, PLA2G5, ZIC5, PAFAH1B1, APLNR, STOM, REPIN1, ZKSCAN3, SLC26A3, ZNRF2, DLEU2, PTK6, HSP90B1, STAP1, MYO1B, VAMP4, PTPN22, ATRX, TAX1BP1, USP9X,
ZNF276, ARHGAP45, FBXO36, NECTIN3, PDS5A, FAM107B, DHX36, NELL2, TNRC6A, DMTF1, IFNA4, PPARGC1A, SERTAD2, XBP1, INPP5D, USP34, IGSF5, RRBP1, LMBR1, PPT1, SDCBP, PDXDC1, TM9SF2, NR3C1, AKR1E2,
LCN2, ARHGAP29, TBC1D8, TLE4, EFCAB14, TBL1XR1, CYP26A1, THOC2, FGF3, ATXN2, CCNG1, ATP6AP2, SECISBP2L, CD38, CLCN7, ZNF442, LRBA, TRAPPC13, KDM7A, ZFP36L1, MALAT1, NET1, SH3BGRL, FOXF2, PUM2,
PPP4R3B, B3GALT5, XPO5, CPD, CLCA2, RNF13, KLF7, RAB2A, CDK14, DAGLB, GCK, ABCC8, DDX46, SPTLC2, ZNF445, CDKN1B, CLEC6A, NSA2, SOCS3, RTL8A, SP3, TIFA, GDPD1, DYNLT3, PI15,
CFI, SP1, KIF3B, MAGI3, USP43, CEBPG, ANKIB1, CCP110, UBLCP1, TAT, RESF1, RNF115, DCTN4, RAD51D, WDR33, TSLIG1, MAF1, KSR1, SNX18, CPSF4L, APAF1, CLCA1, PYHIN1, CEACAM1, ZFP64,
MTMR2, AKTIP, SLC5A8, RDH16, CDC50A, BHMT2, CLEC4E, KDM5A, TET1, PLAGL1, CLTC, PDIA3, CNTNAP2, SMARCD2, ETL4, CCNL1, EHD2, CRAT, TMEM167A, HAVCR2, GLA, SENP2, SLC13A3, SEC14L1, SLC12A2,
GOLM1, TDP2, SLCO2A1, CXADR, ZNF706, SBF2, SP4, RPL7, BLZF1, C19orf12, DNAJC10, NUPR1, SMAP1, LDLRAD4, JADE1, CHN2, CRYBA1, CDC42, SLC40A1, KITLG, NFKBIZ, SUPT16H, TRAF3IP2, LIME1, UBE4A,
WASHC4, DGKQ, ATG12, LAPTM5, RNASEL, KCNA7, CDK12, HARS2, MFSD6L, PGAP4, SKP2, ANKRD54, SPG7, MRPL44, PSMB4, KRT34, SNAPC2, REEP5, TADA3, SRSF9, ALDH8A1, MRPL37, VCF1, RGS8, RANBP17,
NUP62, TRIM28, TXN2, VAT1, MRPL13, IVD, IGFBP4, DIPK1B, HK1, GNB2, TSPAN17, CDK2AP2, CXXC5, PPFIA4, CHST11, TEX261, DIAPH1, KIFC2, ADAT2, AMHR2, PPP2R1A, PYGL

Gene list: klf9_17379758_jejunum_lof_mouse_gpl339_gds2703
Study: GDS2703
Link: http://www.ncbi.nlm.nih.gov/geo/query/acc.cgi?acc=GDS2703
